TAK-220
Homo sapiens, Enrichr library LINCS L1000 Chem Pert Consensus Sigs

Set type: genes differentially expressed after treatment with a drug or compound
Resource: https://maayanlab.cloud/sigcom-lincs/#/Download

Up-regulated or higher (245):
RHOBTB3, MEST, FSTL1, CDR2L, GYG2, RHOA, PSMD4, MYH14, LEF1, RRBP1, KLK11, SLC26A2, NR2F1, PPP4R3A, SHROOM2, SNCA, PPIB, CLGN, TCTA, SLC25A14, RGS2, CKS2, KLK10, TFF1, G0S2,
ZNF711, ADCY1, SUPV3L1, BCL2L1, UCP2, IDH3A, PSAP, EPHX1, FOXF1, ZNF85, TIMP4, PHACTR2, REEP1, EML3, GPX4, ATP2B1, AKR1C1, RXRA, WDTC1, AMIGO2, TFAM, CD2, TMEM164, KLF10, ING3,
CNPY3, GDPD5, MOCOS, KIF20A, CLDN3, KCTD5, ANGPTL2, ATP8B1, KIF14, CDK19, GALNT6, RAB11FIP1, TMEM158, GPATCH8, PRDX2, PDE4D, TGFB1, IER5, SLC24A3, SLC19A3, ZBTB35, KLK6, AKAP7, PCF11, CCDC86,
KLHL21, TNFRSF10B, DNAJC9, CREB3L1, CA2, AMOTL2, TUBGCP3, MSMB, PMP22, CD55, MUC16, NPTX2, PPP1R1A, CGA, S100A10, LSM5, KMT5B, DHCR7, HLA-F, AKR1C2, TM7SF2, TATDN2, TRIB2, COL4A2, COL5A2,
COL9A2, RGCC, CX3CR1, CLPX, HLA-B, EXPH5, NID2, POLE2, GANAB, ZNF430, IPO5, RBBP6, SIRT1, CFB, HELLS, LCN2, BPHL, MYRF, XYLT1, SNRPB, RALGDS, REG3A, SLC7A5, MAP7, COQ8A,
PPP1R13B, VANGL1, PRSS1, C2CD5, PPM1D, MED13, ID1, NR4A2, TGFBI, SALL1, GPX1, GTSE1, PSMF1, IRS2, MINDY1, TIAM1, EXT1, ASRGL1, ELF3, LPL, SLTM, RPS4Y1, YTHDF1, FAP, TMPRSS2,
CCNB2, MMP2, GATA2, PLK2, CHI3L1, COCH, AXL, IGFBP3, PDGFC, PLAAT3, CERK, FCER1G, COG7, NCK1, UBB, ITPKB, HSDL2, SRC, MMP9, TFPI2, AKR1C3, AZGP1, ALDH2, CD99, MARCKSL1,
DVL3, TUBD1, HBD, TGM3, TMC5, SPRED2, HIGD1A, NKX3-1, NPY, CEBPB, CDC20, ZEB1, PTP4A2, TLK2, ANXA1, PLXNB2, GPRC5A, NOTCH2NLA, MOSPD1, CCP110, TNFAIP2, ZMAT3, REG1A, LAMA4, GSTP1,
VWA1, CP, S100A12, SAC3D1, TMSB15A, SCD, GJA1, CHAC1, EPHA2, MSLN, MAP3K5, CMTM6, SERPINA3, CPM, ZNF91, SCGB2A1, WFS1, HOXB13, TKTL1, REG1B, PHKA1, MMD, GPX3, TBC1D8, ABHD11,
TFAP2C, NMU, SLC25A15, STEAP3, OSBPL3, AK1, IL10RB, CDKN2A, MYBL2, LTF, CALML5, LOXL2, PPP1R14B, ID2, LRP8, SYNJ2, MAP4K5, IRS1, NID1, CTPS1

Down-regulated or lower (248):
ABLIM1 ACKR3 ACOT9 ACSF2 ADD3 ADIRF AHNAK AK4 AKAP12 ALB ANG ANK2 APOH AUTS2 B4GAT1 BCL2A1 BCL2L2 BEX1 BGN BHLHE41 BST2 C7 CALB1 CAST CCL13
CCL18 CD9 CDK5R1 CFDP1 CFH CHGB CIAO3 CLEC3B CLTB COL14A1 COLEC11 COMMD10 COMP COXFA4L2 CRABP1 CST6 CSTA CTBS CTDSPL CTSC CXCL12 CXCL13 CXCL14 CXCL8 CYB5A
CYCS CYP4B1 DAXX DCLK1 DDIT4 DEPP1 DHRS2 DIRAS3 DLK1 DNAJC6 DNMT3A DSP DUSP22 DYRK3 DYRK4 E2F2 EAF2 ECI2 EDN3 EFEMP1 EMP1 ERGIC2 ESRP1 F2RL1 FABP1
FAIM FAM107A FAM162A FAM216A FAR2 FGB FGFR2 FGFR3 FGFR4 FGG FKBP5 FOSL2 FXYD6 GATA3 GATM GOLT1B GPX2 GRB7 HBB HK2 HOMER1 HOMER3 HOXC6 IDH2 IFI27
IL1R1 IMPA1 INSIG2 ISG20 ITPR1 KDM3A KIAA0753 KIF5C KRT14 KRT19 KRT6A KRT6B LAP3 LMO3 LRBA LRPAP1 LRRFIP1 LY96 MAB21L2 MAGEA3 MAGEA6 MAGED2 MBNL2 MCTP1 ME2
MGP MMP1 MMP19 MNAT1 MPO MRPL15 MT1G MT1H MTUS1 MTX2 MXI1 MYH11 MYLK NCAM1 NDUFS4 NEFM NELL1 NFATC3 NRN1 NSG1 NT5E NTRK2 OGA OXA1L PAX5
PCLO PCOLCE2 PDGFRA PDLIM1 PDLIM4 PEG10 PEG3 PENK PGAP3 PHACTR1 PJA2 PKP2 PLGRKT PLP2 PLTP PNMA8A POLD4 POLR2I PON3 PRKACB PSMB10 PTGER4 PTPRCAP PTX3 PUF60
PVALB PWP1 QDPR RAB38 RAPGEF5 RBP1 REEP5 RIPK2 RNASE1 RNF128 RPA3 RRAS RUFY3 SCRG1 SDC2 SEC62 SELENOP SEMA6A SERPINB2 SERPINB5 SGCE SLBP SLC12A1 SLC15A2 SLC38A10
SLC75A1 SLIT3 SNAI2 SORL1 SPART SPRR1B SQOR SSR3 STAB1 STAR STK26 STMN2 STOM STX4 STXBP1 SYNE2 SYT1 TAF1D TBCB TBL1XR1 TCEAL9 THBD THBS1 TM2D1 TMEM106B
TMEM140 TMEM50B TMEM59 TMT1A TNC TNNT1 TNXB TP53I3 TREM1 TSPAN7 TUBB2A TUBB2B TYRP1 UCHL1 UGDH UMOD UPP1 VAPA VCAM1 VKORC1 VSNL1 WASF3 ZBED2
